Organism: Mus musculus (genes given as human orthologs)
Source: Harmonizome dataset RummaGEO Gene Perturbation Signatures
Set type: gene perturbation
Association: gene-gene perturbation associations by differential expression of genes across RNA-seq samples from NCBI GEO
Measurement: gene expression by RNA-seq

Decreased expression (1224):
ABCB10, ABCC3, ABCC8, ABCD1, ABHD14B, ABHD17C, ACADM, ACAP2, ACSF2, ACSF3, ACSL1, ACSS1, ACTB, ACTG1, ACTL7B, ACTL9, ACVRL1, ADAMTS13, ADAMTS15, ADAMTS3, ADCK2, ADCY5, ADCY6, ADIG, ADRA1D,
AFDN, AFTPH, AGT, AGXT2, AHNAK, AIFM3, AKIP1, AKTIP, ALAD, ALCAM, ALDH1A3, ALDH3B1, ALDOC, ALS2CL, AMIGO1, AMIGO2, AMN1, AMT, AMTN, ANGPT1, ANKRD24, ANKRD33B, ANO1, ANO8, ANO9,
ANPEP, ANXA1, ANXA2, ANXA4, ANXA9, AP1G2, AP1M2, APH1A, APOBEC2, APOBEC3H, APOF, APPL2, AQP5, ARAF, ARFGEF2, ARFGEF3, ARHGAP12, ARHGAP21, ARHGAP26, ARHGAP27, ARHGAP6, ARHGAP9, ARHGDIG, ARHGEF10L, ARHGEF16,
ARHGEF18, ARHGEF37, ARHGEF38, ARHGEF6, ARMC10, ARMCX4, ARRB1, ARRDC1, ARRDC2, ARRDC3, ARRDC4, ASCC1, ASDURF, ASL, ASPG, ASRGL1, ATF3, ATG13, ATMIN, ATP10B, ATP11A, ATP1B1, ATP2B1, ATP6V1B1, ATP6V1B2,
ATP6V1H, ATR, B3GNT3, B4GALNT1, B4GALT1, BARX2, BASP1, BBOX1, BCL11B, BCL2L1, BCL2L14, BCL9L, BEND5, BEND7, BHLHA15, BHLHE41, BICDL2, BIK, BIRC2, BLTP2, BMF, BNIP5, BNIPL, BPIFB1, BRCA2,
BRMS1, BSPRY, BTC, BTG2, BTN1A1, BTN2A2, C10orf90, C14orf93, C19orf33, C1orf115, C1orf210, C1orf226, C1QTNF1, C1QTNF5, C21orf58, C22orf39, C5orf52, C6orf132, CA2, CAB39L, CADM4, CADPS2, CAMK2A, CAMSAP3, CANT1,
CAPN5, CAPN8, CAPS2, CAPSL, CARD14, CARMIL2, CASZ1, CATSPERE, CBLC, CBX7, CCBE1, CCDC120, CCDC141, CCDC149, CCDC160, CCDC181, CCDC191, CCDC71L, CCDC88B, CCDC88C, CCIN, CCK, CCN1, CCN5, CCND1,
CCNL1, CCPG1, CCRL2, CCSAP, CCSER1, CD14, CD164, CD55, CD81, CD82, CD99L2, CDC50B, CDHR1, CDK19, CDK6, CDO1, CDON, CEACAM19, CEACAM20, CEBPD, CECR2, CEL, CELSR2, CEMIP2, CENPV,
CEP162, CEP68, CERS2, CGN, CGNL1, CHCHD10, CHD3, CHKA, CHMP1B, CHMP2B, CHMP4C, CHN1, CHPT1, CHRNB1, CHST1, CIAO2A, CIB1, CIDEA, CITED1, CITED4, CKMT1B, CLCN3, CLDN23, CLDN3, CLDN4,
CLDN7, CLDN8, CLIC5, CLIC6, CLIP2, CLMN, CLN6, CLTA, CLU, CMAS, CMTM8, CMYA5, CNMD, COASY, COBL, COL8A1, COPS3, COQ8A, CORO2A, CPLX2, CPPED1, CPSF4L, CRACDL, CRACR2B, CRB3,
CREB3L1, CREB5, CREBL2, CRIP1, CRIP2, CRY1, CRYBA1, CRYBG2, CSF3, CSMD3, CSN1S1, CSN2, CTPS2, CTSH, CXCL16, CXCL17, CXXC4, CYB561, CYLD, CYP24A1, CYP2F1, CYSRT1, CYSTM1, CYTIP, DAPK1,
DAPP1, DBI, DCAF5, DCXR, DDO, DENND1B, DENND1C, DENND2D, DENND6A, DGKZ, DHRS3, DHX32, DHX34, DISP2, DIXDC1, DKKL1, DLG1, DLG3, DLX5, DMBT1, DNAJC12, DNAJC6, DNASE1L1, DNMBP, DOCK3,
DOCK5, DOCK8, DOCK9, DONSON, DPP6, DRAM2, DSG2, DUSP16, DUSP18, DYRK2, ECH1, ECHDC3, ECI1, EDN1, EEF1A1, EEF2, EGR1, EHF, EIF2A, EIF2AK3, EIF4B, ELAPOR1, ELF3, ELF5, ELMO3,
ELOVL6, ELOVL7, EML5, ENPP3, ENPP4, EPB41, EPB41L4B, EPB41L5, EPCAM, EPHA6, EPHX2, EPN2, EPN3, EPS15, EPS8L2, EPSTI1, ERBB2, ERBB3, ERBB4, ERICH1, ERICH2, ERMP1, ESM1, ESR1, ESRP2,
ESRRB, ESRRG, ESYT3, ETS2, EVA1B, EVPL, EXOC1, EXOC2, EXOC3L4, EXOC6, EXPH5, EXTL1, EZR, F2RL1, FADD, FADS1, FADS2, FADS3, FAM107B, FAM110C, FAM174B, FAM187B, FAM221A, FAM234B, FAM241B,
FAM3D, FAR1, FBXL20, FBXL4, FBXO24, FBXO31, FBXW4, FCGBP, FGB, FGD3, FGD6, FHIP1A, FHIP1B, FHOD1, FIGNL2, FLAD1, FLII, FMN1, FN3K, FN3KRP, FOLR1, FOS, FOSB, FOXA1, FOXI1,
FOXN4, FOXO3, FOXS1, FRAT2, FRK, FUT9, FXYD2, FYB2, G0S2, GAB1, GAB2, GABBR2, GABRG3, GABRP, GALM, GALNT15, GALNT3, GARNL3, GARRE1, GAS2L1, GAS6, GCA, GCFC2, GDAP1L1, GDE1,
GDPD2, GFRA3, GGCT, GIPC1, GIPC2, GJB2, GKAP1, GLIPR2, GLP1R, GLRA1, GLUL, GM2A, GMFG, GNA14, GNE, GNG7, GOLGB1, GOLPH3L, GOT1, GPBP1L1, GPHN, GPR137C, GPR15LG, GPS2, GPSM3,
GPX3, GRAMD4, GRB10, GRB7, GRHL1, GRHL3, GRK2, GRPEL2, GSG1L, GTPBP3, H6PD, HAPLN3, HARBI1, HDAC10, HDAC11, HDHD3, HEBP1, HELZ, HEPACAM2, HES1, HEY2, HEYL, HHIPL2, HID1, HIP1R,
HLA-DOA, HLCS, HMGCS2, HOMER2, HOOK2, HSD3B7, HSDL2, HSPA1A, HYCC2, ICA1, IDO1, IER2, IER5, IFRD1, IFT43, IGBP1, IGFALS, IGSF5, IKBKB, IKBKG, IKZF1, IL10RB, IL15, IL17RE, IL1R1,
IL1RN, IL23A, ILDR1, INHBB, INPP5J, INPPL1, IRAK2, IRGQ, IRS1, IRX1, IRX2, IRX3, ISOC1, ITGB6, ITIH5, ITM2B, ITPR2, ITPR3, ITPRID1, JAK3, JAML, JUN, JUNB, JUND, KAT2B,
KCND2, KCNH2, KCNH7, KCNH8, KCNK1, KCNK5, KCNN4, KCNQ1, KIAA0319L, KIF13B, KIF1C, KIFC3, KIT, KLC3, KLF6, KLHDC7A, KLHL13, KLHL25, KLHL28, KLK11, KLK13, KLK14, KRT18, KRT19, KRT7,
KRT78, KRT8, KRT80, KXD1, KYAT1, L1CAM, LAD1, LALBA, LAMTOR2, LAS1L, LASP1, LCN12, LCOR, LCP1, LDB3, LDHD, LDLRAD4, LGALS3, LGALS4, LIF, LINC02610, LINGO1, LIPA, LIPE, LIPH,
LLGL2, LMO2, LPCAT1, LPIN1, LPL, LRBA, LRG1, LRRC1, LRRC26, LRRC36, LRRC75A, LRRC8B, LRRIQ1, LTBP1, LTF, LTK, LURAP1L, LY6G6D, LYN, LYPLAL1, LYRM4, LYRM9, LYZL4, LZTS2, MACC1,
MADD, MAGI3, MAGIX, MAL2, MAN1C1, MANBA, MANSC1, MAP2, MAP3K1, MAP3K11, MAP3K9, MAPK12, MAPK13, MAPKAPK3, MARVELD2, MARVELD3, MATCAP1, MAU2, MBOAT1, MBP, MCC, MCF2L, MCL1, MDGA2, MDM4,
ME1, MED24, MEFV, MELTF, METAP1D, METTL26, METTL8, MFGE8, MFSD6, MFSD6L, MGAM, MGST1, MIA2, MIEN1, MIF4GD, MIMS2, MINDY1, MINDY2, MISP, MLH3, MLLT10, MLPH, MMP15, MNAT1, MNMIP1,
MPDU1, MPPED2, MPRIP, MPZL3, MRNIP, MRPL14, MRTFA, MRTFB, MS4A2, MS4A4A, MSI2, MSL1, MTA3, MTHFSD, MTM1, MTMR1, MTMR7, MTSS2, MTUS1, MUC1, MUC15, MUC16, MUC20, MUC4, MYBPC2,
MYCBPAP, MYH7B, MYO5B, MYO5C, MYO6, MYOF, MYZAP, NAALADL2, NADK, NAV3, NBEA, NBEAL2, NCALD, NDOR1, NECTIN4, NEDD4L, NEK5, NEK7, NEU2, NFE2L3, NFKBIA, NFKBID, NFKBIE, NFKBIZ, NGEF,
NHERF1, NHSL3, NIPAL3, NIPSNAP2, NKPD1, NLRX1, NOD1, NOS1AP, NOTCH1, NOTCH2, NOTCH3, NPAS2, NPNT, NQO1, NR1D1, NTN1, NTNG1, NUCB2, NUDT2, NUDT7, NUP210, NUPR1, OCLN, ODF2L, OGFRL1,
OLAH, OMP, OR2K2, ORMDL2, OS9, OSBPL10, OSBPL7, OSGIN2, OTUD1, P2RY2, PACS1, PACS2, PACSIN3, PADI2, PAG1, PAK1IP1, PALD1, PAN2, PAPLN, PARD3, PARD6B, PARP4, PC, PCDH1, PCDHAC1,
PCED1B, PCNX2, PDCD4, PDE4C, PDE9A, PDK2, PDLIM2, PDRG1, PDZK1IP1, PEAK1, PER1, PFKFB3, PGAP3, PGAP6, PGCKA1, PGLYRP1, PHACTR4, PHLDB3, PHYH, PIEZO1, PIGL, PIGR, PIK3AP1, PIK3C2B, PIK3C2G,
PIK3C3, PIK3CB, PIK3CG, PIK3R1, PIM3, PIP5K1B, PIP5K1C, PITPNM1, PKHD1, PKHD1L1, PKIB, PKIG, PKMYT1, PKN1, PKP2, PLAG1, PLB1, PLCG2, PLCL2, PLD2, PLEKHA6, PLEKHG3, PLEKHH3, PLEKHN1, PLET1,
PLIN2, PLPP2, PLPP6, PLS1, PLSCR2, PNPLA2, PNPLA7, PNPO, PNRC1, PODXL, POF1B, POLI, POLR3GL, PPIL6, PPIP5K1, PPL, PPM1H, PPP1R1B, PPP1R2, PPP1R3E, PPP1R9A, PPP2CA, PPP2R3A, PRDX3, PREX1,
PRKAA2, PRKCH, PRKCZ, PRKN, PRLH, PRLR, PROB1, PRODH, PROM1, PRORP, PROSER2, PROX1, PRR13, PRR15, PRR15L, PRR5, PRSS22, PRSS8, PRXL2A, PSMA4, PTAFR, PTCH1, PTGER1, PTGES, PTK2B,
PTPN18, PTPRF, PTPRJ, PTPRZ1, PYROXD1, PYROXD2, QARS1, R3HDML, RAB11FIP1, RAB11FIP4, RAB15, RAB17, RAB3A, RAB3D, RAB3IP, RAB4A, RAB6B, RAB7B, RAC3, RAD51D, RALB, RALBP1, RALGPS1, RAP1GAP2, RAPGEF5,
RASAL1, RASEF, RASGEF1C, RASGRF1, RASSF3, RASSF6, RASSF7, RB1, RBBP8NL, RBM20, RBM47, REEP6, REPS2, RFK, RFTN1, RFTN2, RFWD3, RFX1, RGL3, RGR, RGS20, RGS3, RGS9, RHBDF1, RHBDF2,
RHBG, RHOU, RHOV, RHPN2, RNASEL, RNF125, RNF130, RNF133, RNF208, RNPEP, RORA, RORC, RP9, RPUSD1, RREB1, RSPO1, RSRP1, RWDD3, S100G, S1PR2, SAMD10, SATB1, SBK3, SBSN, SCARA5,
SCIN, SCLY, SCML4, SCNN1A, SCNN1B, SDHAF1, SDR42E1, SEC14L2, SEMA4D, SERINC3, SERINC5, SETD1B, SFTPD, SFXN4, SGMS1, SGSM2, SGSM3, SH2D4A, SH3BGRL2, SH3BP4, SH3RF2, SHANK2, SHISA7, SHMT1, SHROOM1,
SHROOM2, SHTN1, SIDT1, SIGIRR, SIK1, SIRT5, SIRT7, SIX4, SLAIN1, SLC13A2, SLC16A12, SLC16A5, SLC1A1, SLC1A4, SLC22A23, SLC22A4, SLC25A10, SLC25A18, SLC25A23, SLC25A25, SLC25A36, SLC25A45, SLC27A1, SLC28A3, SLC29A3,
SLC31A2, SLC34A2, SLC35A3, SLC35D2, SLC35H1, SLC37A1, SLC38A8, SLC38A9, SLC39A11, SLC39A14, SLC43A2, SLC44A3, SLC44A4, SLC45A3, SLC46A2, SLC46A3, SLC49A3, SLC5A1, SLC5A5, SLC5A8, SLC5A9, SLC67A1, SLC6A18, SLC7A4, SLC8B1,
SLK, SLTM, SMAGP, SMIM1, SMIM22, SMIM31, SMIM38, SMOC1, SMPDL3A, SNORC, SNTA1, SNX33, SNX8, SORBS2, SORBS3, SORL1, SORT1, SOWAHA, SOWAHB, SOWAHC, SOX14, SOX6, SOX9, SPART, SPATA13,
SPATA46, SPATA6L, SPDL1, SPEF2, SPICE1, SPINK5, SPINT1, SPINT2, SPNS2, SPNS3, SPP1, SPPL2A, SPTB, SPTBN2, SPTLC3, SQSTM1, SRCIN1, SRI, ST14, STAP2, STARD3, STAT5A, STAT5B, STAT6, STC1,
STC2, STK39, STX19, STXBP6, SULF2, SUN2, SUSD4, SVIP, SYBU, SYNE4, SYNGR1, SYNGR2, SYNRG, SYTL4, TACR3, TACSTD2, TAF6L, TALDO1, TASOR, TAT, TBC1D30, TBC1D4, TBC1D8, TBCK, TC2N,
TCF7L2, TCIM, TEAD2, TEC, TEKTIP1, TENM4, TENT5B, TFCP2L1, TGFB2, TGFB3, THAP3, THEMIS, THNSL1, THRA, THRSP, THSD4, TINAGL1, TJP3, TK2, TKT, TLCD4, TLR4, TLR5, TMC4, TMC5,
TMEM106C, TMEM125, TMEM139, TMEM79, TMOD3, TMPRSS2, TMTC2, TNC, TNF, TNFAIP2, TNFAIP3, TNFSF13, TNK2, TOB1, TOM1L1, TOR4A, TP53, TP53INP1, TPH1, TPK1, TPRN, TRABD, TRADD, TRAF1, TRAF2,
TRAF6, TRAK1, TRH, TRIM14, TRIM16, TRIM46, TRIM47, TRIM6, TRIM65, TRIM68, TRIM7, TRPM6, TRPS1, TSC22D3, TSPAN1, TSPAN15, TSPAN17, TSPAN33, TSPAN8, TST, TTC22, TTC39A, TTC6, TTLL9, TTPA,
TUFT1, TULP1, TXNDC12, TXNDC16, TXNIP, TYRO3, UBA7, UGCG, UGT8, ULK3, UNC13B, UNC13D, UNC5CL, UNC93B1, UPK2, USP43, USP46, USP6NL, VILL, VIPR1, VPS13A, VPS37B, VPS53, VSIG10, VTCN1,
VWF, WDFY2, WDR72, WEE1, WFDC12, WFDC2, WFDC3, WNK2, WNT4, WNT5B, WNT7B, WWC1, XBP1, XDH, ZBTB16, ZBTB42, ZBTB7B, ZBTB8A, ZC3H12A, ZC3H7A, ZCCHC7, ZDHHC14, ZDHHC24, ZFAND1, ZFHX2,
ZFHX3, ZFP36, ZFP36L2, ZFYVE19, ZMIZ2, ZNF182, ZNF212, ZNF277, ZNF282, ZNF395, ZNF467, ZNF496, ZNF524, ZNF597, ZNF667, ZNF687, ZNF692, ZNF750, ZNF839, ZNF879, ZNRF2, ZSWIM4, ZSWIM5, ZZEF1

Gene set: GSE232631_4_v_3_brca2_mouse
mammary epithelium luminal progenitors wildtype bio rep strain mmtvcre brca2(fl/fl) trp53(fl/+) (lp) wt vs mammary epithelium basal cells mmtvcre/brca2/trp53 knockdown bio rep strain mmtvcre brca2(fl/fl) trp53(fl/+) brca2ko (RummaGEO, )
Study: GSE232631
Link: https://rummageo.com/term-search?q=GSE232631
